# CASZ1

Organism: Homo sapiens
Source: CM4AI KOLF21J CRISPRi Gene Perturbation Atlas, Harmonizome

Up-regulated genes (241):
SLX1A, KLRC1, SPDYE2, TAT, SIX2, HCRTR1, CHIT1, SLC30A10, TBPL2, ABCB11, FDX2, TLE6, ERGIC1, SPHK1, VMO1, MYH8, TRIM72, MYO1G, ITPRID1, ADAMTSL5, TGM6, AQP4, S100A1, MIDN, GLIPR1L2,
GOLGA7B, TMPRSS15, DDX28, VCAM1, LMBRD2, HORMAD2, LTBP2, KLK14, GATA3, PSORS1C1, ASB12, GNG8, AOC3, BRF1, MIP, GATA5, LY6L, ZNF148, C1orf105, COA1, HES2, C9orf152, INTS4, SLC46A2, HTR1A,
HLA-G, MMP12, ZDHHC7, PCDHGA9, SLC17A8, GBA3, FBXL18, AQP1, PCCA, BEST2, ARMH2, CCNP, ZP2, SPATA25, ADH1A, MED29, PCDHGA12, POTEF, TRIM60, MYOCOS, USP51, CWC25, SAXO1, AMIGO3, ACTC1,
RNASE4, PEAK3, CHERP, ZNF491, GJB5, CCDC17, TSPAN19, AKR1B10, TMEM88, C3orf80, EDN1, MGAM2, ARMC8, TCAIM, PITX2, CD180, ZNF493, EXOC3L4, ROPN1B, RNF222, SPATA31H1, DUS1L, TUBA4B, CCDC73, LRRD1,
SLC26A1, FNDC8, LGSN, ASB4, HBA2, CENPP, TNFRSF13B, PHOX2A, BEST3, F2RL2, GMEB1, KRT17, CD244, FBXO39, JPT2, FGF10, SNTN, ERVV-2, SLC7A8, SPEGNB, CYP3A4, TNFSF8, GRAP2, SPMIP9, LAMB4,
C4orf50, R3HDML, IL18R1, BTN3A3, LRP1B, NPDC1, CACHD1, NKX3-1, NHERF4, TRADD, RNF44, TEX54, P2RX6, AOC1, PSCA, EGFR, TMEM225B, GPR25, ERVV-1, MAGIX, DYNAP, TMEM243, THSD1, GC, SPATA3,
GABRA4, FNDC1, PYGO1, CASQ2, RFPL3, OVGP1, ASCL5, PRKN, TSPYL6, DYTN, SLC9C2, HLF, AADAT, TERB1, IDH3B, ALX4, DIO1, UBA7, SOSTDC1, SLC25A2, PIGS, GLTPD2, CELA2A, BDKRB1, ADAM20,
SHISA7, LYRM1, UGT8, RRAD, FABP12, VWA3B, SIGLEC15, COL8A1, STAB1, TPTE, SYT15, PNMA8B, COL6A6, LIX1, LOC124901449, SLC22A7, CDK5RAP1, PROC, CSRNP1, HBA1, NCF1, CAMK2B, HTR3C, NMUR2, TSSK6,
CBY2, SLC12A3, FGR, ITK, TPST1, ZNF843, GSG1, TMPRSS11F, SPHKAP, MUC5B, MYL10, DGKH, LOC124902436, ABCG4, GBP4, IL4, CCN6, FAM43B, KCNA2, RASAL3, HTR3E, HGF, CNBP, CALHM2, DNAJC5,
ALDH3B1, SCGN, DBX2, SIGLEC16, ZACN, LRRK2, STYK1, ORM2, CSF1R, PLA2G3, PRDM8, UBXN6, CCL3L3, NLRP7, BMP3, DEFB108B
